# CPC014 A375 6H-BRD-K40175214-10.0

Organism: Homo sapiens
Source: Enrichr library LINCS L1000 Chem Pert
Set type: genes differentially expressed after treatment with a drug or compound
Resource: https://clue.io/

Up-regulated or higher (38):
- AGL (amylo-alpha-1,6-glucosidase and 4-alpha-glucanotransferase)
- AKR1C1 (aldo-keto reductase family 1 member C1)
- ALDH3B1 (aldehyde dehydrogenase 3 family member B1)
- ARHGAP35 (Rho GTPase activating protein 35)
- ARHGEF16 (Rho guanine nucleotide exchange factor 16)
- ARID4B (AT-rich interaction domain 4B)
- ARL6IP4 (ARF like GTPase 6 interacting protein 4)
- ASMT (acetylserotonin O-methyltransferase)
- B9D2 (B9 domain containing 2)
- BRF2 (BRF2 general transcription factor IIIB subunit)
- CBLL1 (Cbl proto-oncogene like 1)
- CCR1 (C-C motif chemokine receptor 1)
- CD84 (CD84 molecule)
- CST8 (cystatin 8)
- CYP2R1 (cytochrome P450 family 2 subfamily R member 1)
- DDX19A (DEAD-box helicase 19A)
- DUT (deoxyuridine triphosphatase)
- EPHA3 (EPH receptor A3)
- G6PC2 (glucose-6-phosphatase catalytic subunit 2)
- GREM2 (gremlin 2, DAN family BMP antagonist)
- HESX1 (HESX homeobox 1)
- HNF4A (hepatocyte nuclear factor 4 alpha)
- HNRNPF (heterogeneous nuclear ribonucleoprotein F)
- IER3IP1 (immediate early response 3 interacting protein 1)
- INHBE (inhibin subunit beta E)
- ITGB5 (integrin subunit beta 5)
- KCNF1 (potassium voltage-gated channel modifier subfamily F member 1)
- KRT84 (keratin 84)
- LARP1 (La ribonucleoprotein 1, translational regulator)
- LINC00115 (long independently transcribed non-coding RNA 115)
- NRG1 (neuregulin 1)
- PCLAF (PCNA clamp associated factor)
- PLEKHH3 (pleckstrin homology, MyTH4 and FERM domain containing H3)
- PTPRF (protein tyrosine phosphatase receptor type F)
- RAB5A (RAB5A, member RAS oncogene family)
- RAP2A (RAP2A, member of RAS oncogene family)
- XK (X-linked Kx blood group antigen, Kell and VPS13A binding protein)
- ZNF839 (zinc finger protein 839)

Down-regulated or lower (49):
- UBE2J1 (ubiquitin conjugating enzyme E2 J1)
- NPBWR2 (neuropeptides B and W receptor 2)
- AIMP2 (aminoacyl tRNA synthetase complex interacting multifunctional protein 2)
- PRKACA (protein kinase cAMP-activated catalytic subunit alpha)
- ANO10 (anoctamin 10)
- EPS8 (EGFR pathway substrate 8, signaling adaptor)
- PUS7L (pseudouridine synthase 7 like)
- PMP22 (peripheral myelin protein 22)
- ITGB3 (integrin subunit beta 3)
- ST3GAL6 (ST3 beta-galactoside alpha-2,3-sialyltransferase 6)
- ENOPH1 (enolase-phosphatase 1)
- DFFB (DNA fragmentation factor subunit beta)
- AP3S2 (adaptor related protein complex 3 subunit sigma 2)
- AOX1 (aldehyde oxidase 1)
- CATSPERZ (catsper channel auxiliary subunit zeta)
- MELK (maternal embryonic leucine zipper kinase)
- DHFR (dihydrofolate reductase)
- COPZ1 (coat protein complex I subunit zeta 1)
- KLHL21 (kelch like family member 21)
- APOE (apolipoprotein E)
- COX7B (cytochrome c oxidase subunit 7B)
- ELK4 (ETS transcription factor ELK4)
- ACOT7 (acyl-CoA thioesterase 7)
- COL4A3 (collagen type IV alpha 3 chain)
- RBCK1 (RANBP2-type and C3HC4-type zinc finger containing 1)
- BAD (BCL2 associated agonist of cell death)
- LINC00574 (long independently transcribed non-coding RNA 574)
- CTNND1 (catenin delta 1)
- APLNR (apelin receptor)
- LAMP5 (lysosome associated membrane protein 5)
- ACTL7A (actin like 7A)
- H3C12 (H3 clustered histone 12)
- APLP1 (amyloid beta precursor like protein 1)
- PHGDH (phosphoglycerate dehydrogenase)
- CYB561D2 (cytochrome b561 family member D2)
- PMPCA (peptidase, mitochondrial processing subunit alpha)
- RAB27A (RAB27A, member RAS oncogene family)
- SMC4 (structural maintenance of chromosomes 4)
- DYNLT3 (dynein light chain Tctex-type 3)
- DHDDS (dehydrodolichyl diphosphate synthase subunit)
- HSPH1 (heat shock protein family H (Hsp110) member 1)
- RNMT (RNA guanine-7 methyltransferase)
- TES (testin LIM domain protein)
- IKBKE (inhibitor of nuclear factor kappa B kinase subunit epsilon)
- ALOX5AP (arachidonate 5-lipoxygenase activating protein)
- FZD7 (frizzled class receptor 7)
- TOP2A (DNA topoisomerase II alpha)
- IFT122 (intraflagellar transport 122)
- BTD (biotinidase)
